papaverine
Homo sapiens, DSigDB

Evidence: expression signature from Connectivity Map microarrays

Down in HL60 cells (65):
- SMARCA2 (SWI/SNF related BAF chromatin remodeling complex subunit ATPase 2)
- HMGCR (3-hydroxy-3-methylglutaryl-CoA reductase)
- IDI1 (isopentenyl-diphosphate delta isomerase 1)
- SLC2A3 (solute carrier family 2 member 3)
- CCL3L1 (C-C motif chemokine ligand 3 like 1)
- TNS1 (tensin 1)
- PSAT1 (phosphoserine aminotransferase 1)
- CLIC4 (CLIC family member 4)
- SLC7A11 (solute carrier family 7 member 11)
- BCAT1 (branched chain amino acid transaminase 1)
- EMP1 (epithelial membrane protein 1)
- C3AR1 (complement C3a receptor 1)
- INSIG1 (insulin induced gene 1)
- ADM (adrenomedullin)
- SLC2A5 (solute carrier family 2 member 5)
- PLOD2 (procollagen-lysine,2-oxoglutarate 5-dioxygenase 2)
- BNIP3 (BCL2 interacting protein 3)
- CD69 (CD69 molecule)
- BNIP3L (BCL2 interacting protein 3 like)
- GRB10 (growth factor receptor bound protein 10)
- CCL2 (C-C motif chemokine ligand 2)
- CX3CR1 (C-X3-C motif chemokine receptor 1)
- HPCAL1 (hippocalcin like 1)
- TMEM45A (transmembrane protein 45A)
- INSIG2 (insulin induced gene 2)
- ZNF395 (zinc finger protein 395)
- ADRB2 (adrenoceptor beta 2)
- PDGFC (platelet derived growth factor C)
- SPP1 (secreted phosphoprotein 1)
- STC2 (stanniocalcin 2)
- P4HA1 (prolyl 4-hydroxylase subunit alpha 1)
- MSMO1 (methylsterol monooxygenase 1)
- BHLHE40 (basic helix-loop-helix family member e40)
- NDRG1 (N-myc downstream regulated 1)
- PTGER4 (prostaglandin E receptor 4)
- RGS1 (regulator of G protein signaling 1)
- NCF1C (neutrophil cytosolic factor 1C (pseudogene))
- RGS13 (regulator of G protein signaling 13)
- CTH (cystathionine gamma-lyase)
- CCL3 (C-C motif chemokine ligand 3)
- CCL3L3 (C-C motif chemokine ligand 3 like 3)
- LDLR (low density lipoprotein receptor)
- NCF1 (neutrophil cytosolic factor 1)
- CXCL8 (C-X-C motif chemokine ligand 8)
- FBXO16 (F-box protein 16)
- NCF1B (neutrophil cytosolic factor 1B (pseudogene))
- ENPP2 (ectonucleotide pyrophosphatase/phosphodiesterase 2)
- ENO2 (enolase 2)
- SLC43A3 (solute carrier family 43 member 3)
- TCF7L2 (transcription factor 7 like 2)
- UBE2J1 (ubiquitin conjugating enzyme E2 J1)
- CD300A (CD300a molecule)
- PCK2 (phosphoenolpyruvate carboxykinase 2, mitochondrial)
- ATF5 (activating transcription factor 5)
- ATM (ATM serine/threonine kinase)
- CDC42EP3 (CDC42 effector protein 3)
- SLC2A14 (solute carrier family 2 member 14)
- SQLE (squalene epoxidase)
- SLC39A14 (solute carrier family 39 member 14)
- MAFF (MAF bZIP transcription factor F)
- HGF (hepatocyte growth factor)
- WT1 (WT1 transcription factor)
- TMEM158 (transmembrane protein 158)
- PLIN2 (perilipin 2)
- DDIT4 (DNA damage inducible transcript 4)

Up in HL60 cells (24):
PDE4B CFLAR THBS1 COL4A2 SAT1 NR4A2 FTH1 SIPA1L1 WIPI1 ACOT9 NQO2 FUCA1 FTH1P5 GABARAPL1 ASAH1 KYNU GABARAPL3 GPR183 DUSP4 BEX1 SDC2 ARL4C DOCK4 CREM

Down in MCF7 cells (5):
- GNL3L (G protein nucleolar 3 like)
- LINC00273 (long independently transcribed non-coding RNA 273)
- GINS4 (GINS complex subunit 4)
- ZNF652 (zinc finger protein 652)
- ATXN7L3B (ataxin 7 like 3B)

Up in MCF7 cells (3):
APP, DDIT4, GDF15

Down in PC3 cells (3):
- ADRB2 (adrenoceptor beta 2)
- RAD23B (RAD23 nucleotide excision repair protein B)
- SERPINE1 (serpin family E member 1)

Up in PC3 cells (7):
DUSP1, BCL2A1, ISG20, GRAMD1B, DDIT4, IL11, CD55
